Set: PR8(H1N1)_12hour_None_GSE37245
Species: Homo sapiens
Database: Harmonizome dataset GEO Signatures of Differentially Expressed Genes for Viral Infections
Study: GSE37245
Link: http://www.ncbi.nlm.nih.gov/geo/query/acc.cgi?acc=GSE37245
Set type: virus perturbation
Association: gene-virus associations by differential expression of gene following viral infection
Measurement: gene expression by microarray

Increased expression (300):
EMC3, FLT4, HSF1, TMEM165, BCL9, ADPGK, ACTN4, GATA6, PITPNM2, PPP5C, CRIP1, FOXK2, CITED2, PRKX, C19orf12, SMAP2, ATOX1, NFYA, SUB1, ABCB10, DDX24, PHAX, SEC24B, SMARCA4, REEP5,
DNTTIP1, ANKRD52, RIPOR1, EIF3K, DSG2, POLDIP3, SPPL3, ATF1, SEL1L3, SPRING1, SRP19, MAN2B2, SNX19, TMEM38A, TRAPPC2L, HMGXB3, ZNF592, CENPK, ATP6V0E1, NLK, SEC31A, FMN1, GNPTG, RAVER1, RANGRF,
IRS2, UBE2K, ARPC2, DYNLL2, DET1, RPAIN, CPSF1, GFPT2, PAF1, NECTIN2, DQX1, ILDR1, WHAMM, TBC1D14, KPNA6, PRCC, GTF3A, SRPRB, EP400, TAF8, PLEKHH1, UBE2N, HTT, PRDX5, MELK,
LVRN, CCT7, URB2, RAD54L2, RACK1, YTHDF1, MRPL32, ECSIT, CHST14, GFER, PORCN, POFUT2, MGST3, ATP10A, ZMAT3, DHX37, COA5, CASZ1, ATF7, COX4I1, YWHAG, RHPN2, BRD3, CLDN12, RAC1,
TCTN2, TMC7, CDC50B, GALNT4, SYVN1, PPP1R10, IL12RB2, CHERP, AKIRIN2, NWD1, FAM53C, NOL9, PATL1, DRAP1, UBA1, COX20, NCDN, SWI5, RNF31, MAST2, DOCK5, TEP1, CANT1, FLII, DIAPH3,
HSH2D, SMCR8, CDS1, TSPAN5, AP3D1, IL15RA, LRRC42, REXO2, CPEB4, DLGAP4, TEKT1, NAA38, NAPEPLD, CEP20, COA3, PPP2CB, LEPROTL1, GTF3C4, DNAJB13, AGRN, ARFGEF2, TOMM7, BRPF1, TMEM183A, TACO1,
SLC35A1, SAR1B, DHX30, DIP2A, NSD2, TMEM120A, TMCO1, PPIB, RNF44, UBP1, KANSL1, LCMT2, ARHGAP39, MICOS13, CKS2, CHCHD5, SP110, TTC7A, RIPK4, SSBP3, SNAI1, PLBD2, DR1, ACTB, UNC93B1,
RNF151, PPT2, COASY, TM2D3, BICDL1, ZHX2, EZR, GUCA1B, AAAS, YAP1, CTXN1, VDAC1, TAGLN2, UQCRHL, RCE1, SMAD1, WFS1, MYADM, AMMECR1L, P2RY6, COX7B, TMEM98, DNAJC4, CSF1, SLC22A23,
ARHGDIG, GLA, RCC1, SLC38A12, PRDM2, PSMD3, MTOR, SF3A1, YWHAZ, RPTOR, DCPH1, SDC3, UBL3, GLRX5, AMFR, GSTP1, B4GALT5, VPS4A, SH3PXD2B, ADAR, MAST4, HGS, ENAH, CHPF, CD40,
NTNG2, RELA, CYFIP2, DVL3, GRN, S100A13, CENPE, EPSTI1, REXO1, EEF1B2, MRPL46, CXCL17, ADSS1, ADAM30, ASPM, DIABLO, ANAPC11, FBXO7, CSTF1, TRAFD1, ITGA5, TJAP1, PIH1D1, PRRG2, TNFRSF1B,
RBM3, ST14, ZMYND19, GAA, C1QTNF12, NR6A1, COQ2, KCTD5, MRPL37, SMAD3, CANX, SLC39A7, IL18BP, PACS2, JAGN1, RIN2, TSL, RERE, C2orf81, RNF145, LMNB1, RBM43, GNS, GPR160, SENP3,
TICAM1, AP3S2, NOTCH1, UBQLN2, MSH6, PELP1, CCDC6, RBCK1, ABCC5, SLC25A3, NFE2L2, MAP3K9, NFIL3, SREBF2, EIF1B, CKAP4, GTPBP3, HCFC1, ST3GAL1, FARSA, COL12A1, NAP1L1, CHMP4B, TULP3, TMBIM6

Decreased expression (300):
MRPS11, CARF, CNOT10, ADPRH, NUP93, SSBP2, TOP3B, SPATA24, ANO5, KIF13A, RING1, GOLGA3, BAZ1B, BTRC, LRSAM1, WDFY2, ARAF, ERG, CCDC191, CHD1L, EIF2A, FGGY, FIS1, STK32A, PNPLA6,
ARL1, PMS2, DNASE2B, TMEM218, CFAP410, FRMD3, TTC8, ASPH, IPMK, PPP2R3C, MMS19, RABL6, TARS3, SMYD3, GBA2, ARAP1, GPATCH2, AKAP8, TRIM37, ZNF184, ZNF212, KIAA1328, GNL1, CAMKK1, RNF146,
EXOC7, PALM2AKAP2, TPRG1L, ARHGAP24, ADAP1, ZMAT2, APPL2, ARHGAP26, RFXANK, ATG7, NRF1, DEPDC5, FERRY3, BRF1, TRIM46, NET1, KCNJ13, FBXO8, EZH1, SCN2A, NCKAP5, MCPH1, NRBP1, THNSL1, STX4,
EIF3H, BIN3, GLB1L3, TTF2, SYTL4, RNF141, ALDH5A1, DCAF17, RBAK, C1orf21, PRKACB, MRPL49, DNMT1, RPS6KA2, UIMC1, NUMB, VHL, CEP57L1, KLHDC8A, GRHL2, BTD, DDC, TMUB2, SYF2, MEIOB,
HJURP, AKAP8L, FILIP1L, GPKOW, EIF2S1, ZNF407, HDAC10, ANKRD16, PGCKA1, STX8, DCAF5, HSD17B11, RPL4, KCTD2, USP30, ZNF608, MCC, HMGXB4, CCL2, ERCC4, ANKZF1, ACP6, TTLL5, THADA, WDR59,
SLC9A9, ZC3H11D, CNRIP1, TTBK2, POFUT3, TASP1, HEY2, TAF11, VAT1, TECPR1, AOPEP, AAK1, GMPR2, STX17, MRPL28, TEX11, STRN, SNX29, ERP29, XAB2, GK5, PARP6, YJU2B, TOE1, NSUN7,
ZNF208, MORN4, GREM2, SCFD2, PPOX, RILPL1, NOP53, SLK, HDAC8, ARPC1B, GALNT7, SULT6B1, NEDD9, SIRT5, CCDC66, MAP3K12, ZBTB24, TBX3, SNAP23, NPHP3, THBD, ARRB1, CCDC73, STIMATE-MUSTN1, BBX,
POLR2E, PGGT1B, HAPSTR1, ST6GALNAC3, NCALD, GKAP1, DNAJC14, WWOX, ARGLU1, NDUFA12, PCDHB3, TTL, TRIP4, TTC33, SHMT1, YPEL2, XPA, BUB1B, SH3BP5L, PJA1, AMACR, NSRP1, GPX1, ASXL2, ZEB2,
TBCCD1, NSA2, POP1, KIF21A, AP4M1, RUFY1, MARCHF7, PPIP5K1, HELQ, CC2D2A, TTC21B, HPGDS, FKBP7, OIP5, SERAC1, PLCXD3, CFAP418, CCDC127, SRSF7, IL6ST, PNPLA7, DDRGK1, PANK4, AARSD1, TERF2,
TPMT, FER, LDB1, MACO1, OSTM1, TEDC2, CHD6, FRRS1, ZFP64, ZFTRAF1, P2RY12, RNF8, AK3, PLLP, STAP2, NHLRC2, GNE, SYCP1, SMARCB1, PDCD2, ASPSCR1, SIKE1, GPHN, USHBP1, ANGPT2,
LRRFIP1, ERCC6, ZFYVE19, VPS4B, SH2D4A, RBM5, PACRGL, TSPYL4, TTC4, CLEC14A, RNF215, SREK1, STRADA, ELAC1, KRTAP4-6, ANKS3, ZNF346, OR5V1, GALT, ZMYND11, BIK, TAOK2, PIK3CB, TTC38, IFT122,
CHN1, TBCD, CAMK2G, HEATR6, BEST1, PEX1, ADGRL4, MGRN1, ARHGAP45, MRE11, KCNQ5, MMP28, HSPB8, MDM4, OMA1, FBXW7, KLF12, SLC38A9, PLEKHB1, GPN3, ZNF503, GABRQ, PAN2, SIN3A, LARGE1
